Nkx2 Knockdown Pancreatic Islets GSE79724 1
Homo sapiens, Enrichr library RNAseq Automatic GEO Signatures Human

Study: GSE79724
Set type: genes differentially expressed between conditions of a GEO RNA-seq study

Up-regulated or higher (250):
AADAC, ABAT, ABCA12, AC105052.1, ACE2, ACYP1, ADAMTS13, ADCY4, AF186192.5, AGBL3, AKR7A2, AMT, ANKRD18B, ANXA10, AP1S1, APAF1, APLP1, ARHGAP4, ART4, ATF6B, ATG16L2, ATP6AP1, ATP6V1G2, B2M, B3GAT3,
B3GNT3, B4GAT1, BBS1, BCAP31, BEX1, BP-21264C1.1, BTN2A2, BTN3A2, BX004987.1, C1GALT1C1, C2CD4C, C3orf52, C6orf58, C8orf44, CACNG6, CALY, CCDC188, CCDC198, CCDC74B, CD68, CD70, CDH24, CDHR2, CDHR3, CDK2,
CFI, CHEK1, CMPK2, CNPY4, CRYM, CTA-963H5.5, CTSA, CTSZ, DDX60, DERL3, DGAT2, DGLUCY, DHRS2, DLGAP2, DNAJC22, DNM1, DSN1, DUSP5P1, DUX4L50, DYNLT2, DYNLT3, ECH1, EDA2R, ERP27, EYS,
FAM169BP, FAM218A, FBXL8, FCGRT, FER1L5, FLOT1, FRMPD2, FUCA1, GABRE, GAS2, GBA1, GPAA1, GPR87, GUSB, H2AC25, HAAO, HCG27, HCG4, HEXIM2, HLA-B, HLA-C, HLA-K, HMSD, HPGD, HSD17B11,
HSH2D, IBSP, IDI1, IFI6, IFIT1, IL1RAP, IL4I1, IMMP2L, ING4, INPP5D, IRF7, IRF9, ISG15, KCNH4, KCNN1, KIF5A, KLHDC8A, KLHDC8B, KLHL33, KY, LAT2, LBX2, LENG8, LGALS3BP, LGR6,
LIPH, LRPAP1, LRRC24, LSM4, LY6E, LYPLA2, MAGEH1, MAL, MCHR1, MCM3, MCM5, MEDAG, METTL27, MGST2, MICOS10-NBL1, MOV10L1, MPV17, MPZ, MRPL48, MSX2, MTMR11, MX1, MYO15B, NAT14, NCAPD2P1,
NDN, NDUFA7, NLRP1, NOS3, NPC2, OAS1, OAS3, P4HTM, PAQR4, PAQR8, PARP10, PARP12, PBXIP1, PCDH1, PCNA, PCSK1N, PDE1B, PDZK1, PET100, PIANP, PIK3IP1, PLAC8, PLD1, PLPP4, POFUT1,
PON2, POTEC, PPARG, PPT1, PRPH, PRRT2, PSMB8, PSME1, PTGES, QPCT, RB1, REG4, REM2, RGS22, RIPK3, RNASEK, RNPC3, RP11-12A20.6, RP11-173M1.5, RP11-241F15.1, RSAD2, SAMD9, SERPINA6, SHISA5, SIL1,
SLC22A17, SLC35F3, SMIM30, SNX18P12, SP100, SPACA6, SPATA1, SPRYD4, SST, ST3GAL5, STX1B, SYNGR4, TAP1, TDO2, TFAP2D, TFF3, TGIF2-RAB5IF, TIMM10B, TLE5, TLE6, TMEM101, TMEM123, TMEM128, TMEM140, TMEM222,
TMEM255A, TMEM9, TRANK1, TRIAP1, TRIM14, TRIM17, TRIM21, TRIM25, TSGA10, TSPAN1, TSPAN11, TTC23L, TTC3P1, TYMS, UBXN8, VAMP1, VMP1, VN1R1, VSIG10, WLS, ZNF321P, ZNF385C, ZNF596, ZNF606, ZSCAN18

Down-regulated or lower (250):
TMEM94 NBPF1 SLC71A2 ZBTB44 PEX16 COP1 NSMAF KLHDC10 TTC13 OSBPL2 PGBD5 BRD4 EAF1 CCSER2 FAM32A REXO1 RB1CC1 TACR1 IKBKG ASAP1 ADAM15 IPO8 USP7 PRNP C2CD4B
UBE2G1 FTL TMEM263 INPP5E ATP11B FAM171B RHOQ USP22 RP9P ZCCHC14 ETNK2 KLHL36 THAP12 SEPTIN5 POM121C CCNJ PHRF1 BNC1 XPR1 LDLRAP1 MECP2 PIP5K1A MARCHF5 FBXL19 PPFIA1
PLXNA1 PI4K2A UBXN6 YES1 TRIB3 ZRANB1 FUBP3 TRAPPC6B AKR1C1 KRCC1 LRRC8A EXTL3 BRPF3 RPS7 LRRFIP2 IGF2R MEX3D NUTM2D RP11-727A23.1 HIPK2 RPS6KB1 CTD-2192J16.17 ZNF703 GTF2A1 RALY
TBC1D3L GLS GTPBP1 POM121 TBCE UIMC1 MAST2 DCAF10 ATG4D PGAP6 ZBTB10 RAPGEF2 ANKHD1-EIF4EBP3 SUDS3 CCSAP ZBED4 SOCS3 MALT1 GPX2 PIP5K1C NAA30 TESK1 SPAST CEP57 YPEL2
NPIPP1 RNF216 PPP1R2 ARHGAP35 PCNX3 ADRM1 AC007192.4 IFRD2 SESN2 ATXN2L CELF2 ULK1 PCGF3 ZNF410 RAVER1 CDYL SLC25A1 GRK6 SMG1P5 EPAS1 FAM174A SLC7A1 C2CD4A DYM HSF2
ARHGAP17 TRAF3 SAMD4B BTBD7 RNF220 ADAMTS1 NELFA ZNF202 AKT2 PRPF38A KPNA4 SBDS SGTB GIT1 OPA1 ADGRG3 BTBD1 UGDH SCN3B CC2D1A BCORL1 ACVR1 SLC7A5P1 MKNK2 HAX1
SLC25A25 SBF1 MTMR10 STK40 ARHGEF11 RANBP9 FOXP4 SIX2 ZNF609 ATP6V0A2 CENPBD1P NACC2 ZPR1 PCDH10 NCOA1 USP47 PLEKHM2 CEP170B AGO2 TXNRD1 MAP3K10 TTC7B PIGN KCNAB2 STRN3
TBL1X TEF MAP3K14 OR2A7 TEAD4 KDM6B DMPK UBL3 PELI2 MLLT1 DDX54 KCMF1 ARIH1 RAB11FIP2 SCYL2 GABRB3 ZNF384 KATNA1 SAMD8 AMBRA1 MEPCE FAM222B SLC7A5 SAP30L CTD-2369P2.12
MIGA2 CLN6 AP2A2 PHF1 TRIM24 TIAL1 NDFIP2 ZNRF1 DGCR2 VPS35 PRR18 ATF3 RASSF8 LARP1 LYN TANGO2 RP11-382A20.3 NKX2-2 KMT5A PCDH17 SCAMP3 MMP24 GNA11 TBC1D22B NT5C3B
ZNF853 BEST1 CLASP1 PAFAH1B1 DRG1 PDS5A DRD2 RBM15B WIPI1 PIK3CA RMC1 YDJC PIK3R2 PPP2R5E CSRNP2 DDX21 GCLM VBP1 FBRSL1 TBCEL CDK16 HSF1 CHMP2B INPP5K LMLN
